Gene list: CPC006 VCAP 24H-retinoic acid-40.0
Species: Homo sapiens
Database: Enrichr library LINCS L1000 Chem Pert
Set type: genes differentially expressed after treatment with a drug or compound
Resource: https://clue.io/

Up-regulated or higher (31):
- BNC2 (basonuclin zinc finger protein 2)
- ADAMTS7 (ADAM metallopeptidase with thrombospondin type 1 motif 7)
- ZXDC (ZXD family zinc finger C)
- ADCY2 (adenylate cyclase 2)
- BMP7 (bone morphogenetic protein 7)
- ATP5MJ (ATP synthase membrane subunit j)
- ARID4B (AT-rich interaction domain 4B)
- ETV2 (ETS variant transcription factor 2)
- PTPRF (protein tyrosine phosphatase receptor type F)
- ARHGAP26 (Rho GTPase activating protein 26)
- HHEX (hematopoietically expressed homeobox)
- CDKN2A (cyclin dependent kinase inhibitor 2A)
- TMCO1 (transmembrane and coiled-coil domains 1)
- KCNJ12 (potassium inwardly rectifying channel subfamily J member 12)
- SMARCA4 (SWI/SNF related BAF chromatin remodeling complex subunit ATPase 4)
- AKIRIN2-AS1
- ZXDB (zinc finger X-linked duplicated B)
- TMEM97 (transmembrane protein 97)
- CACNA1G (calcium voltage-gated channel subunit alpha1 G)
- BEX4 (brain expressed X-linked 4)
- LOC100508797
- IQGAP1 (IQ motif containing GTPase activating protein 1)
- CLOCK (clock circadian regulator)
- HSPA1A (heat shock protein family A (Hsp70) member 1A)
- ZWILCH (zwilch kinetochore protein)
- TCEA2 (transcription elongation factor A2)
- CYP2A7 (cytochrome P450 family 2 subfamily A member 7)
- CALU (calumenin)
- NPRL2 (NPR2 like, GATOR1 complex subunit)
- DTNA (dystrobrevin alpha)
- ZWINT (ZW10 interacting kinetochore protein)

Down-regulated or lower (22):
- ZZEF1 (zinc finger ZZ-type and EF-hand domain containing 1)
- ZP2 (zona pellucida glycoprotein 2)
- CAPN6 (calpain 6)
- ZSCAN16 (zinc finger and SCAN domain containing 16)
- ASGR2 (asialoglycoprotein receptor 2)
- EFCAB14 (EF-hand calcium binding domain 14)
- ZRSR2 (zinc finger CCCH-type, RNA binding motif and serine/arginine rich 2)
- ZNF84 (zinc finger protein 84)
- IL1R1 (interleukin 1 receptor type 1)
- POLR1HASP (POLR1H antisense, pseudogene)
- ZNF93 (zinc finger protein 93)
- ZNF839 (zinc finger protein 839)
- ZNRF4 (zinc and ring finger 4)
- ZSCAN12 (zinc finger and SCAN domain containing 12)
- EXTL1 (exostosin like glycosyltransferase 1)
- SPTAN1 (spectrin alpha, non-erythrocytic 1)
- APOC4 (apolipoprotein C4)
- CAPN1 (calpain 1)
- CEP135 (centrosomal protein 135)
- ZNHIT1 (zinc finger HIT-type containing 1)
- ZYX (zyxin)
- DMAC2 (distal membrane arm assembly component 2)
